# LJP005 BT20 24H-buparlisib-10

Organism: Homo sapiens
Source: Enrichr library LINCS L1000 Chem Pert
Set type: genes differentially expressed after treatment with a drug or compound
Resource: https://clue.io/

Up-regulated or higher (66):
- CDKN1B (cyclin dependent kinase inhibitor 1B)
- SPRY1 (sprouty RTK signaling antagonist 1)
- SOX4 (SRY-box transcription factor 4)
- SGK1 (serum/glucocorticoid regulated kinase 1)
- FST (follistatin)
- CCNG2 (cyclin G2)
- GBP2 (guanylate binding protein 2)
- VAT1 (vesicle amine transport 1)
- NBR1 (NBR1 autophagy cargo receptor)
- ILK (integrin linked kinase)
- PDLIM3 (PDZ and LIM domain 3)
- HECA (HECA ribonucleoprotein granule regulator)
- ERBB4 (erb-b2 receptor tyrosine kinase 4)
- BSPRY (B-box and SPRY domain containing)
- TPP1 (tripeptidyl peptidase 1)
- HBP1 (HMG-box transcription factor 1)
- LGALS8 (galectin 8)
- FOXN3 (forkhead box N3)
- DST (dystonin)
- PDLIM5 (PDZ and LIM domain 5)
- TBC1D9 (TBC1 domain family member 9)
- CYTH1 (cytohesin 1)
- TAX1BP1 (Tax1 binding protein 1)
- PERP (p53 apoptosis effector related to PMP22)
- UBE2B (ubiquitin conjugating enzyme E2 B)
- LPXN (leupaxin)
- GPNMB (glycoprotein nmb)
- MAN2B1 (mannosidase alpha class 2B member 1)
- AZGP1 (alpha-2-glycoprotein 1, zinc-binding)
- TSG101 (tumor susceptibility 101)
- TFPI (tissue factor pathway inhibitor)
- RAB31 (RAB31, member RAS oncogene family)
- YPEL5 (yippee like 5)
- ERBB3 (erb-b2 receptor tyrosine kinase 3)
- IGF2BP3 (insulin like growth factor 2 mRNA binding protein 3)
- GSDME (gasdermin E)
- DEPP1 (DEPP autophagy regulator 1)
- KIF14 (kinesin family member 14)
- CCN2 (cellular communication network factor 2)
- H2AZ2 (H2A.Z variant histone 2)
- DPYSL3 (dihydropyrimidinase like 3)
- SERPINF1 (serpin family F member 1)
- PPFIBP2 (PPFIB scaffold protein 2)
- TFAP2C (transcription factor AP-2 gamma)
- CCDC28A (coiled-coil domain containing 28A)
- CST1 (cystatin SN)
- RTN2 (reticulon 2)
- TXNIP (thioredoxin interacting protein)
- JMJD1C (jumonji domain containing 1C)
- CCL5 (C-C motif chemokine ligand 5)
- BTG1 (BTG anti-proliferation factor 1)
- RBM47 (RNA binding motif protein 47)
- SWAP70 (switching B cell complex subunit SWAP70)
- CST4 (cystatin S)
- CLEC2B (C-type lectin domain family 2 member B)
- CITED2 (Cbp/p300 interacting transactivator with ED-rich tail 2)
- KLHL24 (kelch like family member 24)
- CRYBG1 (crystallin beta-gamma domain containing 1)
- CDK19 (cyclin dependent kinase 19)
- IFI16 (interferon gamma inducible protein 16)
- KLHDC2 (kelch domain containing 2)
- NAV2 (neuron navigator 2)
- BCL6 (BCL6 transcription repressor)
- WDTC1 (WD and tetratricopeptide repeats 1)
- MYO6 (myosin VI)
- MXI1 (MAX interactor 1, dimerization protein)

Down-regulated or lower (71):
ANXA3, ATP1B1, CA2, CADM1, CAPN6, CCND1, CSE1L, DLK1, DNM1L, EBP, EIF5A, ELOVL1, ENO1, FASN, FLRT3, GANAB, GMDS, GOLT1B, GPI, GSTM3, HPRT1, HSP90AB1, HSPA8, HSPD1, LGALS3BP,
LIMCH1, MAGED1, ME1, MMP12, MRPL12, MUC5B, MYBL2, NME1, NPR3, OLFM4, P4HB, PDSS1, PDXK, PFN2, PGM1, PHB1, PKM, PLCB4, PLOD2, PPARG, PPIF, PRDX2, PRMT1, PROM1, PSMG1,
PYCR1, RAN, RANBP1, RBM34, RRM2, S100P, SELENOW, SERPINA1, SKP2, STIP1, STRA13, TFF3, TFRC, TIMM8B, TLCD3A, TOX3, TPD52L1, TPM1, TYMS, UAP1, UCK2
